BRD-K39188321_Betamethasone_HCC515_24.0_h_10.0_um
Homo sapiens, Harmonizome dataset LINCS L1000 CMAP Signatures of Differentially Expressed Genes for Small Molecules

Set type: small molecule perturbation
Association: gene-small molecule associations by differential expression of gene following small molecule perturbation
Measurement: gene expression by L1000 assay

Increased expression (81):
- TXNIP (thioredoxin interacting protein)
- MT1X (metallothionein 1X)
- STK39 (serine/threonine kinase 39)
- DEPP1 (DEPP autophagy regulator 1)
- NAT1 (N-acetyltransferase 1)
- ACKR1 (atypical chemokine receptor 1 (Duffy blood group))
- NID2 (nidogen 2)
- NARS2 (asparaginyl-tRNA synthetase 2, mitochondrial)
- LUC7L3 (LUC7 like 3 pre-mRNA splicing factor)
- MAOA (monoamine oxidase A)
- MS4A6A (membrane spanning 4-domains A6A)
- PDK4 (pyruvate dehydrogenase kinase 4)
- CXCL5 (C-X-C motif chemokine ligand 5)
- LTF (lactotransferrin)
- KLF9 (KLF transcription factor 9)
- CEBPD (CCAAT enhancer binding protein delta)
- METRN (meteorin, glial cell differentiation regulator)
- AKAP12 (A-kinase anchoring protein 12)
- PAK1 (p21 (RAC1) activated kinase 1)
- CD163 (CD163 molecule)
- TIMM13 (translocase of inner mitochondrial membrane 13)
- SOD2 (superoxide dismutase 2)
- KCNJ16 (potassium inwardly rectifying channel subfamily J member 16)
- TSPAN4 (tetraspanin 4)
- ALG8 (ALG8 alpha-1,3-glucosyltransferase)
- RPS4Y1 (ribosomal protein S4 Y-linked 1)
- LAMC1 (laminin subunit gamma 1)
- DDX3Y (DEAD-box helicase 3 Y-linked)
- RIOX2 (ribosomal oxygenase 2)
- MUC1 (mucin 1, cell surface associated)
- KDM5D (lysine demethylase 5D)
- RGS2 (regulator of G protein signaling 2)
- ACAT1 (acetyl-CoA acetyltransferase 1)
- ADH1B (alcohol dehydrogenase 1B (class I), beta polypeptide)
- SFTPB (surfactant protein B)
- COQ8A (coenzyme Q8A)
- NFKBIA (NFKB inhibitor alpha)
- AREG (amphiregulin)
- TJP2 (tight junction protein 2)
- PEBP1 (phosphatidylethanolamine binding protein 1)
- RHOB (ras homolog family member B)
- 1060P11.3
- NAMPT (nicotinamide phosphoribosyltransferase)
- CPM (carboxypeptidase M)
- TSC22D3 (TSC22 domain family member 3)
- NEAT1 (nuclear paraspeckle assembly transcript 1)
- SERPINA3 (serpin family A member 3)
- NFIL3 (nuclear factor, interleukin 3 regulated)
- CCND2 (cyclin D2)
- PIK3R1 (phosphoinositide-3-kinase regulatory subunit 1)
- SERPINF1 (serpin family F member 1)
- KCTD12 (potassium channel tetramerization domain containing 12)
- AAMDC (adipogenesis associated Mth938 domain containing)
- TNIP1 (TNFAIP3 interacting protein 1)
- ZBTB16 (zinc finger and BTB domain containing 16)
- SLC6A15 (solute carrier family 6 member 15)
- IGL (immunoglobulin lambda locus)
- IL1R2 (interleukin 1 receptor type 2)
- ACSL1 (acyl-CoA synthetase long chain family member 1)
- GPX3 (glutathione peroxidase 3)
- CCL20 (C-C motif chemokine ligand 20)
- F13A1 (coagulation factor XIII A chain)
- JADE2 (jade family PHD finger 2)
- MYC (MYC proto-oncogene, bHLH transcription factor)
- TNFRSF10B (TNF receptor superfamily member 10b)
- AFF1 (ALF transcription elongation factor 1)
- FPR1 (formyl peptide receptor 1)
- GLUL (glutamate-ammonia ligase)
- MME (membrane metalloendopeptidase)
- TRIM22 (tripartite motif containing 22)
- CLNS1A (chloride nucleotide-sensitive channel 1A)
- CASP7 (caspase 7)
- S100A8 (S100 calcium binding protein A8)
- SLC19A2 (solute carrier family 19 member 2)
- FKBP5 (FKBP prolyl isomerase 5)
- MPO (myeloperoxidase)
- SELL (selectin L)
- CTSE (cathepsin E)
- CXCL2 (C-X-C motif chemokine ligand 2)
- EIF1AY (eukaryotic translation initiation factor 1A Y-linked)
- DNTT (DNA nucleotidylexotransferase)

Decreased expression (107):
- ALAS1 (5'-aminolevulinate synthase 1)
- AMIGO2 (adhesion molecule with Ig like domain 2)
- AQP3 (aquaporin 3 (Gill blood group))
- ARG2 (arginase 2)
- ARL4C (ARF like GTPase 4C)
- ASPM (assembly factor for spindle microtubules)
- AURKB (aurora kinase B)
- BAMBI (BMP and activin membrane bound inhibitor)
- BCL11A (BCL11 transcription factor A)
- BHLHE41 (basic helix-loop-helix family member e41)
- CADM1 (cell adhesion molecule 1)
- CCL2 (C-C motif chemokine ligand 2)
- CD24 (CD24 molecule)
- CDC42EP3 (CDC42 effector protein 3)
- CDH2 (cadherin 2)
- CDKN2C (cyclin dependent kinase inhibitor 2C)
- CEACAM1 (CEA cell adhesion molecule 1)
- CEACAM5 (CEA cell adhesion molecule 5)
- CHI3L1 (chitinase 3 like 1)
- CHRNA3 (cholinergic receptor nicotinic alpha 3 subunit)
- CKB (creatine kinase B)
- CLEC2B (C-type lectin domain family 2 member B)
- CRABP1 (cellular retinoic acid binding protein 1)
- CRABP2 (cellular retinoic acid binding protein 2)
- CTNNAL1 (catenin alpha like 1)
- CXCL14 (C-X-C motif chemokine ligand 14)
- CXCR4 (C-X-C motif chemokine receptor 4)
- CYBRD1 (cytochrome b reductase 1)
- DCX (doublecortin)
- DENND1B (DENN domain containing 1B)
- DIO2 (iodothyronine deiodinase 2)
- DKK3 (dickkopf Wnt signaling pathway inhibitor 3)
- DLK1 (delta like non-canonical Notch ligand 1)
- DLX2 (distal-less homeobox 2)
- DOK5 (docking protein 5)
- DSG1 (desmoglein 1)
- DUSP4 (dual specificity phosphatase 4)
- EGLN3 (egl-9 family hypoxia inducible factor 3)
- EGR2 (early growth response 2)
- EPHB2 (EPH receptor B2)
- FADS1 (fatty acid desaturase 1)
- FGFR2 (fibroblast growth factor receptor 2)
- FHL2 (four and a half LIM domains 2)
- FRZB (frizzled related protein)
- FZD2 (frizzled class receptor 2)
- GGH (gamma-glutamyl hydrolase)
- H1-0 (H1.0 linker histone)
- HES1 (hes family bHLH transcription factor 1)
- HMGCS2 (3-hydroxy-3-methylglutaryl-CoA synthase 2)
- IER3 (immediate early response 3)
- IGFBP3 (insulin like growth factor binding protein 3)
- IGFBP5 (insulin like growth factor binding protein 5)
- KRT1 (keratin 1)
- KRT23 (keratin 23)
- LBH (LBH regulator of Wnt signaling pathway)
- LGALS1 (galectin 1)
- LIMCH1 (LIM and calponin homology domains 1)
- LIMS1 (LIM zinc finger domain containing 1)
- MATN2 (matrilin 2)
- MEG3 (maternally expressed 3)
- MEIS2 (Meis homeobox 2)
- MLLT11 (MLLT11 transcription factor 7 cofactor)
- MYBL1 (MYB proto-oncogene like 1)
- NCALD (neurocalcin delta)
- NDC80 (NDC80 kinetochore complex component)
- NIBAN1 (niban apoptosis regulator 1)
- NPAS2 (neuronal PAS domain protein 2)
- NTRK2 (neurotrophic receptor tyrosine kinase 2)
- OPHN1 (oligophrenin 1)
- PCDH7 (protocadherin 7)
- PCK1 (phosphoenolpyruvate carboxykinase 1)
- PCP4 (Purkinje cell protein 4)
- PDE2A (phosphodiesterase 2A)
- PEG10 (paternally expressed 10)
- PLA2G4A (phospholipase A2 group IVA)
- PLEK (pleckstrin)
- PTGS1 (prostaglandin-endoperoxide synthase 1)
- PTN (pleiotrophin)
- RAD51AP1 (RAD51 associated protein 1)
- RBP1 (retinol binding protein 1)
- REEP1 (receptor accessory protein 1)
- RELN (reelin)
- RND3 (Rho family GTPase 3)
- RNF167 (ring finger protein 167)
- RRM2 (ribonucleotide reductase regulatory subunit M2)
- RTN2 (reticulon 2)
- SAMSN1 (SAM domain, SH3 domain and nuclear localization signals 1)
- SCGB1D2 (secretoglobin family 1D member 2)
- SDC2 (syndecan 2)
- SERPINE2 (serpin family E member 2)
- SLC7A11 (solute carrier family 7 member 11)
- SLCO3A1 (solute carrier organic anion transporter family member 3A1)
- SOSTDC1 (sclerostin domain containing 1)
- SOX9 (SRY-box transcription factor 9)
- SPDEF (SAM pointed domain containing ETS transcription factor)
- SQSTM1 (sequestosome 1)
- ST6GALNAC5 (ST6 N-acetylgalactosaminide alpha-2,6-sialyltransferase 5)
- TGFBI (transforming growth factor beta induced)
- THBS1 (thrombospondin 1)
- TMEM158 (transmembrane protein 158)
- TMEM45A (transmembrane protein 45A)
- TMSB15A (thymosin beta 15A)
- TPM1 (tropomyosin 1)
- TUBA4A (tubulin alpha 4a)
- TUBB2B (tubulin beta 2B class IIb)
- VEGFA (vascular endothelial growth factor A)
- XIST (X inactive specific transcript)
